Set: WEE1 CPC001 HA1E 24H:BRD-K82823804-001-01-7:10
Species: Homo sapiens
Database: KEA3, L1000FWD kinase drug targets library
Content: genes that change under drugs that target the kinase (L1000)

Genes (480):
ABAT, ACOT9, ACTA2, ADAMTS1, ADGRE5, ADGRG1, AGA, AGPAT2, AGT, AGTR1, AHNAK2, AKAP1, ALDH1A1, ALDH1A3, ALDH2, ALOX15B, ALOX5, AMMECR1, ANXA2, APLP2, AQP3, ARF1, ARG2, ARHGEF2, ARID1A,
ASCL1, ASPH, ATF3, AUTS2, AVPI1, BACE2, BCL2A1, BCL2L1, BCLAF1, BEX1, BEX4, BICC1, BIRC3, BLVRB, BNIP3, BPHL, BSG, BTG1, BTG3, BTN3A2, C2CD5, C5AR1, CA2, CADM1, CALD1,
CAPG, CAST, CAV1, CCL18, CCL20, CCL4, CCND2, CD52, CD55, CD69, CD83, CD9, CDC14B, CDC42BPA, CDH2, CDKN1A, CEACAM5, CEBPB, CEBPG, CFI, CHI3L1, CIAO2B, CLDN3, CLEC2B, CLGN,
CLU, CNOT2, COL1A2, COL5A1, COL5A2, CP, CPE, CPVL, CRELD2, CREM, CRIP1, CRK, CRYBG1, CTNNAL1, CTNND1, CTSK, CTSS, CUX1, CX3CL1, CXCL1, CXCL2, CXCL3, CXCL8, CXCR2, CYP1B1,
DAB2, DDB2, DDIT4, DEPTOR, DHRS2, DICER1, DIP2C, DNAJB1, DNAJB2, DUSP5, DYRK3, E2F2, EAPP, EDNRB, EGR1, EHBP1, EHD3, EIF3M, EIF5, EMP3, ENC1, EPAS1, EPHX1, EPM2AIP1, ETHE1,
ETS2, ETV1, EVI2A, EYA1, F2R, FABP4, FAM13A, FAS, FBLN1, FBP1, FBXO3, FKBP1B, FKBP5, FNDC3A, FOCAD, FOXJ3, FOXO3, FTH1, FTO, FUT8, FXYD6, FZD5, G0S2, G3BP1, GADD45A,
GADD45B, GAS6, GCH1, GDF15, GEM, GFPT2, GLUL, GNG12, GPC3, GPM6B, GPR183, GPRC5A, GPX3, GPX4, GRB7, GSDME, GSTA1, GSTT1, GSTZ1, GUSBP11, H1-2, H2AC25, H2AC6, H2AC8, H2BC12,
H2BC12L, H2BC21, H2BC5, H2BC6, H2BC7, H2BC8, H2BC9, HACD1, HBEGF, HEXIM1, HK2, HLA-B, HLA-C, HLA-DQA1, HLTF, HMG20B, HMGCS1, HMOX1, HOXA10, HOXA5, HPGD, HS3ST1, HSD17B11, HSP90AB1, HSPA2,
HSPA8, ICAM1, ICAM4, ID1, IDH2, IDI1, IER5, IFI16, IFI35, IFI44, IFI44L, IFIT1, IFNG, IGF1R, IGFBP2, IGFBP3, IGFBP5, IGFBP6, IGFBP7, IGHM, IGL, IGLL3P, IL1A, IL1B, IL32,
IL6, IL6ST, ILF3, IMPA1, INSIG1, ISG20, ISL1, ITGAM, ITPRID2, KAT6B, KCNN4, KCTD12, KDM1A, KDM3A, KIAA0930, KLF4, KLF5, KLHDC10, KRAS, KRT14, KRT15, KRT17, KRT23, KRT5, KRT7,
KYNU, LAMA4, LAMB3, LAMC2, LEF1, LGALS3, LGR4, LIF, LITAF, LMNA, LPL, LPP, LTB, LY6E, MACF1, MAGED1, MAP1B, MAP1LC3B, MAP3K4, MARCKS, MBNL1, MBNL2, MBOAT7, MBP, MCAM,
MCTP1, ME1, MET, MGP, MID1, MIR22HG, MLLT11, MMP19, MMP9, MSMB, MTA1, MYBPC1, NFE2L1, NFIB, NFKB1, NFKBIA, NIBAN1, NINJ1, NMT2, NOTCH2NLA, NR2F2, NR4A3, NRN1, NT5E, NUPR1,
NYNRIN, OPTN, OSBPL10, P2RX4, PAX5, PCK2, PCOLCE2, PDE2A, PDGFRA, PDGFRL, PDHX, PDLIM4, PERP, PF4, PIK3C2A, PIK3R1, PITX2, PLAC8, PLAU, PLAUR, PLD3, PLEC, PLOD2, PLP1, PLPBP,
PLPP2, PLPPR1, PLSCR4, PLXNA1, PMAIP1, POLR1D, PON2, POSTN, PPARD, PPBP, PPL, PRKCI, PRKCQ, PRNP, PROM1, PRSS23, PSD3, PSENEN, PSTPIP2, PTCH1, PTPRC, PTPRG, PTPRZ1, PTTG1, PXDN,
RAB11FIP1, RARRES1, RBM4, REEP5, RELB, RELN, RERE, RETSAT, RGS2, RHOBTB3, RHOF, RHOH, RPL22, RPS27L, RRAD, RRAS, RREB1, S100A10, S100A2, S100A9, SAMSN1, SAT1, SCPEP1, SDC4, SDHAF3,
SEC63, SELE, SEPTIN6, SERINC3, SERINC5, SERPINA1, SERPINE2, SERPING1, SESN1, SETBP1, SFN, SH2D1A, SKP2, SLC11A2, SLC1A1, SLC1A4, SLC25A24, SLC27A2, SLC30A1, SLC31A2, SLC37A4, SLC38A1, SLC39A8, SLC3A2, SLC43A3,
SLC7A5, SLPI, SMAD7, SNCA, SNRK, SOD2, SORL1, SOX11, SPINT2, SPON1, SPTBN1, SPTSSA, SQOR, SQSTM1, SRP72, SSR1, ST3GAL6, STAT1, STOM, SULF1, SUPV3L1, SYBU, TACSTD2, TAGLN2, TBC1D4,
TCF4, TFF1, TFF3, TGFBR2, THBS2, TIAM1, TIMP1, TIMP3, TLR4, TMBIM1, TMEM45A, TMEM47, TNC, TNFAIP3, TNFAIP8, TNIK, TNIP1, TNNT1, TOB1, TOB2, TP53I3, TPBG, TPD52, TPD52L2, TRAF1,
TRAPPC4, TRAPPC6A, TRIM29, TRIM44, TSC22D3, TSPAN12, TSPAN13, TSPAN4, TSPO, TTC3, TUBA4A, TWF2, TWIST1, TXNDC9, UBAP2L, UPF2, UPP1, USP6NL, USP7, VAMP8, VAT1, VCAN, VSIG4, WLS, WNT5A,
WWP1, WWTR1, XYLT1, ZIC1, ZMYM2
